Gene set: AA-12-VW53_10uM
Species: Homo sapiens
Database: Harmonizome dataset NIBR DRUG-seq U2OS MoA Box Gene Expression Profiles
Description: Dose=10uM, (S)-4-(2,4-Difluoro-5-(pyrimidin-5-yl)phenyl)-4-methyl-5,6-dihydro-4H-1,3-thiazin-2-amine, BACE1 gene inhibitor targeting BACE1 (Novartis, 44251605)
Link: https://pubchem.ncbi.nlm.nih.gov/compound/44251605
Set type: drug perturbation
Association: gene-drug perturbation associations by differential expression of gene following drug perturbation
Measurement: gene expression by RNA-seq

Increased expression (14):
- RPS27 (ribosomal protein S27)
- UBA52 (ubiquitin A-52 residue ribosomal protein fusion product 1)
- RPL36 (ribosomal protein L36)
- C19orf33 (chromosome 19 open reading frame 33)
- APRT (adenine phosphoribosyltransferase)
- LDHB (lactate dehydrogenase B)
- FAU (FAU ubiquitin like and ribosomal protein S30 fusion)
- RPL18A (ribosomal protein L18a)
- UQCR10 (ubiquinol-cytochrome c reductase, complex III subunit X)
- SSR4 (signal sequence receptor subunit 4)
- RPL8 (ribosomal protein L8)
- CRYAB (crystallin alpha B)
- RPL37 (ribosomal protein L37)
- RPS15A (ribosomal protein S15a)
